PNPLA5
Homo sapiens, CM4AI KOLF21J CRISPRi Gene Perturbation Atlas, Harmonizome

Up-regulated genes (220):
ABCA10, ACE2, ACTL6B, ADAMTS7, AGXT2, ALOX15B, ALPG, AMBP, AOC3, ARHGAP42, ARL13A, B3GLCT, BCO1, BDKRB1, BMP2K, BMP5, BTBD16, C13orf46, C1orf105, C1orf53, C20orf144, C8orf89, CA1, CACHD1, CALHM3,
CALML6, CCDC13, CCER2, CD209, CIMAP2, CNDP1, COLEC10, COX7B2, CPSF4L, CRYGA, CSTA, CYP4B1, CYP4F12, CYSRT1, DEFB131B, DIO3, DLL4, DRC1, EEF1AKMT2, EMP1, ERFE, ERVFRD-1, ESPNL, EZH2, F2,
FAM153A, FAM170A, FAM209B, FAM81B, FAXDC2, FOXC1, FPR1, GARIN2, GBP7, GDA, GHRH, GIMAP4, GOLGA6L4, GOLGA7B, GOLGA8K, GOLGA8S, GPR45, GPR83, GSTT4, HAMP, HCFC2, HEATR9, HELT, HES3, HMX1,
ICAM4, IFNK, IL18, IL18R1, IL36R, IL7R, ITGAM, JAML, KCNE2, KHK, KIF1B, KIFBP, LBP, LDHAL6B, LGI1, LGR5, LHFPL2, LIPN, LOC122539214, LPO, LRG1, LRRC26, LRRC36, LRRC38, LVRN,
MAMDC4, MCCD1, MIP, MMP12, MPIG6B, MRLN, MRPL53, MTMR1, MUC6, MYADML2, MYOCOS, NBPF9, NCR1, NCR3LG1, NDNF, NDUFS4, NEUROG2, NPFF, NPNT, NRGN, NT5C1B, NUTM2A, OAS3, OLFM4, OR10A6,
OR2AG1, OR2B6, OR51M1, OR7D2, P2RX7, P2RY2, PAGE4, PARD6G, PASD1, PCDHB1, PCDHB4, PCDHGA2, PCDHGB4, PCDHGC3, PDE6C, PDE7B, PHLPP2, PHOX2A, PLA2G4B, PLA2G5, PLCD1, PLCZ1, PLEKHG7, PNRC2, POLI,
POPDC2, PPP1R17, PRH2, PRMT8, PRR11, PTGS1, RAD51AP2, RASGRP3, RASSF6, REL, RELL1, RETREG1, RGN, RGS8, ROCK1, RSPH10B, SEPTIN14, SERPINB6, SLC25A25, SLC28A2, SLC2A5, SLC39A5, SLC9A2, SMIM38, SMPDL3B,
SNX31, SPATA17, SPATA9, SRMS, STARD3NL, SYCP2, TAFA2, TBC1D10C, TBX15, TBX3, TCHH, TDRD3, TDRD6, TEX19, TGM1, TLR4, TM4SF1, TMEM50A, TMEM86A, TMOD4, TMPRSS4, TRMT1, TRPM2, TRPM5, TRPV3,
TSPO2, TTC1, TUBA4B, UGT1A8, VENTX, VPS18, VRK3, XPNPEP2, YLPM1, ZBTB16, ZBTB41, ZC2HC1B, ZC3H12D, ZDHHC11B, ZDHHC2, ZNF138, ZNF648, ZNF654, ZNF724, ZSCAN16
